CRCGN015_HEPG2_48H:C17
Homo sapiens, Harmonizome dataset Carcinogenome Chemical Perturbation Carcinogenicity Signatures

1-nitronaphthalene 33.66 um perturbation at 48 h in HEPG2 (Carcinogenome)

Set type: small molecule perturbation
Association: gene-small molecule perturbation associations by differential expression of gene following small molecule perturbation
Measurement: gene expression by L1000 assay

Increased expression (5):
SNX11 MAMLD1 UBR7 CBX1 SLC75A1

Decreased expression (7):
EIF5, PCCB, SLC35F2, ALDH1A1, BAX, UBE2H, PSMD10
